Gene set: A549 TAZEMETOSTAT 1ΜM 24H
Species: Homo sapiens
Database: Enrichr library Sciplex Drug Perturbation Signatures 2025
Set type: genes differentially expressed after treatment with a drug or compound
Resource: https://jaspar.elixir.no/

Up-regulated or higher (499):
HLTF ITPA RERE NLGN4Y BMAL1 ABTB2 AHNAK ZNF518A SCAP MAP2K5 RNF213 ZNF609 CASK TNFRSF1A CALM1 LEMD3 SMIM44 ATL3 ZNRF3 BORCS5 TNRC18 FAM91A1 HR PLCH1 SMYD3
SERPINE1 LMNB1 EIF4G1 ACSL3 PDE6D GAPDH IFT81 RABGAP1L UGDH LRCH1 SLC39A14 PBRM1 FN1 PDE4B ALG8 IMMT PPIB VPS72 TGFBI RPS13 HOOK3 KIAA1958 GALNT1 RNF10 ATXN2
AUTS2 MOSPD2 PRKCI MTHFR SNRNP70 NEMF EIF4G3 PNN MUC5AC FANCC RPS16 GARRE1 ZNF618 SAMD4B SLC25A33 CLSTN1 TRIM44 PRR14L SCYL2 NQO1 BICC1 ARHGAP21 DNMT1 COX6C KMT2A
SRSF7 COX5B PSMB7 SEC23IP IPO4 AMBRA1 CLU SLC4A2 NEDD4 IP6K2 CHD6 PFN1 COX4I1 FADS2 BUB1 NOVA1 LCORL PSMD1 KMT2C SMARCC2 FGA IDE OSGIN2 MEGF9 ATP5F1D
PPP3CA CKAP4 CC2D1B STEAP3 MUSK SLC22A3 H4C3 PLD5 TM4SF20 MSI2 TRA2B PHB1 HSPH1 CST3 MYO5A RPLP1 CRIP2 ATP7A THADA IPO9 UBE2H ALDH3A1 RTN4 FTL SKA2
RSBN1L FASTKD4 ALDH3A2 MAP2K4 KIF4A TJP1 RANBP17 NCAPG2 CCDC47 UBXN2A HIF1A PPDPF MLEC CDC42BPA DPYSL2 MYH9 CENPB KDM5B AVPI1 FAF1 MAP3K14 FASN BMPR2 SDC1 FRAS1
ZFP36L1 MKNK2 ROCK2 TMEM62 P3H4 TNPO3 AKAP13 DDX17 TM4SF1 MAP1B SLC7A5 RNF43 ACBD6 QSER1 VPS53 FBL AP1S1 ARFIP1 CUEDC1 FTSJ3 CENPP MED25 GCNT2 RPS15 RNASEK
DHRS7B PUM3 TRAP1 RPL32 ATP5MC2 ZFHX3 GPX2 DHTKD1 CHKA CD81 ANXA1 PHF20L1 PCYOX1 IGF2BP1 ST3GAL5 ZXDC KIF16B KRT8 DNAH14 ATP2B4 CFAP44 KIF18A MCM6 DCTN2 ITGAV
KIAA1671 CD44 RPL29 ENOX2 GALNT10 DNAJC5 FOCAD KRT7 TK1 PKM GSE1 RPS28 NPAS2 SLC2A6 LAPTM4A COX8A KIF13B HSP90B1 ID1 TPI1 KLF7 PYGO1 MARK2 SLC39A10 POLR2L
RPL37A PLEKHA5 ADAM15 BTN3A3 CHD1 AKR1C3 SLC12A2 INO80 AKT2 SYNE2 TMED3 SEM1 CSDE1 NCOR2 KTN1 XRCC6 CAPZB DFFA GLG1 CCND3 CALM2 ZC3H7A DHFR CHD9 MAPKAP1
LOC112694756 TSR1 CLTB EZR SFTPA2 DST AHI1 AP3M1 HERC1 GABRB3 MRPS5 PDXK NR2C2 TFF1 PTGES3 NPRL3 YTHDC2 CLPX CENPF SHKBP1 PLEKHH2 ASAP1 ZNF207 SULF2 ABLIM1
HSD17B10 BLTP3B MRTFA ST3GAL2 SOD2 RPL13A CADM1 PANK3 ACADVL ACTR1A EPN1 XPO1 KIF5B NFE2L2 RPL30 AKR1B10 NCKAP1 TUFM RPL37 APEX1 IRS2 S100A4 APPL2 MVP KLHL23
CAVIN1 PPP6R2 RPL35 FAM168A NCAPD3 FTH1 KRT18 MRPL17 PSPC1 MACF1 ZNF180 TAF15 PTMS KAT6B TBL1XR1 TACC1 EPS8 MRPS31 SLC2A1 UROS KDELR1 ANXA5 PYGB ANKRD12 SON
UNC45A ERRFI1 TTC27 LDHB GCLM SYT1 MYL12A AKR1C1 RPLP0 PDHA1 AP2M1 PRDX4 UBL4A SF3B3 PPP6C BTRC FBXO33 TRIM25 PCED1B NIPSNAP1 ACLY S100A6 MTFMT TRPC1 RPS27L
SLC38A10 RHOBTB3 TRAK1 SUPT5H TSPAN4 ID3 CCNI MAPRE1 TKT MAPK14 CAPNS1 MAP3K11 RPS19 SAMD1 ALMS1 ATRX EDARADD SEC61A1 VOPP1 SET VCAN PRKAR2A TPM4 CDC42SE2 FKBP4
ANXA2 ARL13B ITSN2 PRAG1 ROCK1 TLN2 HACD3 ARL15 PPM1H TRMT112 PACS1 HADHA PBX1 RNPEP RPL15 TASOR2 SCFD2 PA2G4 UBB CLDN2 POTEF FTO GAREM1 DTNB CRYBG3
PIP4K2B EPAS1 ACO2 BSG CYP20A1 SCD LRP10 RGS17 H1-10 RAB6A ACTG1 TUBA1B MED23 SUPT3H TANC2 HSP90AA1 B4GALT5 DDX6 GIPC1 SACK1H HNRNPA1 UBE3D SYNJ2 NUDT5 NR3C1
CEBPZ TAX1BP1 GGH MGST3 SPTAN1 S100A10 TGOLN2 NUP205 KIF14 MACROD1 LARGE1 CD151 LRP5 PRPF40A CTNNA1 BRI3BP DHCR24 VCL S100A11 RSPO3 EPHX1 LAMC1 TRAPPC9 CRK RPLP2
ARIH2 CNKSR3 XRCC2 GPS2 PDE7B ZYG11B TBC1D4 PARD3 CADPS2 GCN1 AP3B1 PCM1 LMF2 TRERF1 PLD3 LSM3 FAT1 KDM4C RPAP3 KIAA1549 TP53I3 ENO1 DEK MTX2 IQSEC2
RPSA UPF3B BMPR1A EIF1 TMCC1 MTHFD1 GTF3C2 ITFG1 ANKRD44 SPATS2L ACVR1 SLIT3 CAP1 AKR1C2 NCAPD2 SYNGR2 KDM6A GPRC5A EXOC6B LCOR SOS1 MZT2A MPG DDX56

Down-regulated or lower (500):
AAGAB, AARS1, ABCC1, ABCC3, ABCC4, ABCD3, ABCG2, ABHD2, ABTB3, ACACA, ACTN1, ACTN4, ADCY6, ADNP, AK8, AKAP10, AKAP12, AKAP9, ALKBH1, ANAPC16, ANKRD17, ANKRD26, ANKRD28, ANP32B, ANTXR1,
ANXA4, AOPEP, AP2B1, APP, ARHGAP12, ARHGAP17, ARHGAP32, ARHGEF28, ARID1B, ARID2, ARIH1, ARMH3, ARPC2, ARRB1, ARTN, ASAH1, ASPH, ASPM, ATP1B3, ATP6V0A1, ATXN10, ATXN7L1, AVEN, AVL9, BASP1,
BAZ1B, BCAS3, BCL2L1, BDP1, BIRC6, BLTP2, BLVRB, BMPR1B, BOD1L1, BRCC3, BRD4, C2CD3, CA12, CACNA1D, CACNA2D1, CAMK2N1, CAMKMT, CATSPERB, CBFA2T2, CCAR1, CCDC91, CD109, CDC123, CDC42BPB, CDK19,
CELF1, CEP290, CERS6, CERT1, CHLSN, CHPT1, CLIP1, CLOCK, CMIP, CNIH1, CNTN1, CNTNAP3B, COL4A5, COMMD1, COP1, CORO1C, CP, CPEB2, CREBBP, CRIM1, CRY1, CSGALNACT1, CSNK1A1, CTBP2, CTDSP1,
CTPS2, CUL1, CUL5, CYB5B, CYP24A1, CYP4F3, CYTH3, DAAM1, DAPK1, DCAF7, DENND4C, DENND5B, DERL1, DGKD, DHRS3, DIAPH2, DMTF1, DNAJC2, DNM1L, DPM1, DROSHA, DSG2, EEF1D, EFNA5, EFR3A,
EHBP1, ELK4, ELOF1, EML4, ENOSF1, EPRS1, ERC1, ERC2, EREG, ERP44, ETNK1, EVA1C, EYA4, FAM107B, FAM133B, FAM168B, FBXL20, FBXO11, FBXO16, FBXW8, FGB, FHIT, FLVCR1, FNDC3B, FOXN2,
FOXO1, FOXP1, FUCA2, FXR1, GALM, GANAB, GATAD2B, GBE1, GFPT1, GLIS3, GLYR1, GMDS, GNB5, GNE, GNG12, GOLM1, GOSR1, GPATCH8, GRAMD1B, GSK3B, HACD1, HAVCR1, HDAC2, HDAC8, HECTD4,
HIBCH, HIP1, HKDC1, HM13, HNF1A, HSP90AB1, HSPA5, IDH1, IGF2BP3, ILRUN, IMMP2L, IPO7, IREB2, ITCH, ITGA3, ITGB1, ITGB1BP1, JMJD1C, KANSL1, KAT6A, KATNBL1, KCMF1, KCNK5, KDM3B, KIAA0319,
KIF13A, KIF21A, KIF2A, KMT5B, KRT81, KYNU, LAPTM4B, LARP4B, LGALS3BP, LGR4, LIN9, LINGO2, LITAF, LLGL2, LPGAT1, LRP6, LRRFIP2, LTAP1, LUC7L, LURAP1L, MACROD2, MAGI3, MAP3K2, MAP3K20, MAP4,
MARK3, MBTD1, MBTPS2, MCU, MED13L, MED29, MGLL, MICU1, MKI67, MKLN1, MLLT10, MLPH, MRPL13, MRPL41, MTHFD1L, MTUS1, MYADM, MYLK, MYO1B, MYO1E, MYO9A, MYOF, N4BP2L2, NAP1L1, NBEA,
NCOA2, NCOA3, NCOR1, NDEL1, NEBL, NFAT5, NFATC2IP, NINL, NLK, NLN, NPC1, NPLOC4, NR1D2, NRG1, NRIP1, NRP1, NSD3, NSMAF, NSMCE2, NT5C2, NUP107, NUP160, OGA, OGG1, OPHN1,
OSBPL9, P3H2, PABPC1, PALLD, PAPOLA, PAPPA, PAPSS2, PARD3B, PARN, PARVB, PAWR, PCDH9, PDCD4, PDE10A, PDE3A, PDE4D, PDE7A, PDE8A, PDIA6, PDS5A, PER2, PHC3, PHF21A, PHKB, PIP4K2A,
PITPNA, PLA2G4A, PLAUR, PLCB1, PLEKHA7, PM20D1, POLR1A, POU2F1, PPP1R13B, PPP2R5C, PPP4R1, PPP4R3A, PREPL, PRKAA1, PRKCA, PRKCSH, PRKDC, PRTG, PSD3, PSME4, PTGR1, PTPRJ, PTPRK, PTPRM, PTPRS,
R3HDM1, RAB10, RAB1A, RAB5A, RABEPK, RACK1, RAD18, RALY, RAP1B, RARRES1, RBFOX3, RBL2, RBM39, RBM6, RDH11, RFX3, RFX7, RHPN2, RIN2, RNF145, RNF19A, RNF216, RPL14, RPL19, RPL38,
RPL6, RPRD2, RPS2, RPS27A, RPS3, RPS6, RPS6KC1, RPS7, RSF1, RUFY1, S100PBP, SBF2, SBNO1, SCAF11, SCAF8, SCAI, SEC23A, SEC63, SENP6, SEPTIN6, SETD2, SEZ6L2, SGMS1, SGPP1, SHANK2,
SHTN1, SIN3A, SIPA1L1, SIPA1L3, SIRT1, SKAP2, SLC16A1, SLC25A2, SLC2A3, SLC30A5, SLC35F3, SLC37A3, SLC38A1, SLC39A11, SLC39A9, SMAD2, SMG6, SMURF2, SNRPB, SNRPD2, SPAG9, SPG11, SPG7, SPIDR, SPPL2A,
SPRED2, SQSTM1, SREBF2, SRFBP1, SRPK2, SSBP1, SSH2, SSR2, TAC4, TACC2, TAF1B, TANC1, TANK, TAOK1, TAPBP, TASOR, TBC1D5, TBC1D8, TBCA, TBX18, TCF12, TESC, TET3, TGFBR2, THSD4,
THSD7A, TLK1, TLK2, TM4SF4, TM9SF3, TMC5, TMEM156, TMEM65, TMEM87A, TMSB10, TNFAIP8, TNK2, TNRC6A, TNRC6B, TNS3, TOB1, TOM1L1, TOP2A, TOR1AIP1, TP53, TP63, TPD52, TPD52L1, TPM1, TPR,
TRIR, TTC17, TTC28, TTC3, TTL, TXN2, TXNDC12, TXNRD1, UBA2, UBE2D3, UBE2Z, UBE3C, UBQLN1, UBR5, UBTF, UGGT2, UGP2, URI1, USP24, USP3, USP34, USP48, USP53, VCP, VEZT,
VMP1, VPS13B, WDFY1, WDHD1, WDR20, WDR33, WNK1, WRN, WSB1, WWC1, WWOX, WWTR1, XPO6, XPOT, YBX1, YWHAZ, ZBTB1, ZBTB20, ZMAT4, ZMYM4, ZNF292, ZNF398, ZNF566, ZNF644, ZNF704
